Gene list: POU2AF1 OE MOUSE GSE12421 CREEDSID GENE 2312
Species: Mus musculus
Database: Enrichr library TF Perturbations Followed by Expression
Study: GSE12421
Set type: genes differentially expressed after knockdown, knockout, mutation or overexpression of the named gene
Resource: http://www.ncbi.nlm.nih.gov/geo/

Up-regulated or higher (268):
Lbr, Cct7, Ebf1, Psmc4, Naca, Ndufb6, Dhrs3, Slc16a1, Naf1, Mki67, Arpc5, Cnbp, Pde2a, Ccnb1, Id2, Rnaseh2b, Hmgb3, Ppp1cb, Ywhae, Dntt, H2az1, Phgdh, Ralgps2, Psmd6, Slc5a9,
Atp5mc3, Dck, Vpreb3, Trim28, Ncapg2, Hint1, Anxa1, Aimp1, Hsp90ab1, Hmgn5, H2ax, Apex1, Nme2, Gimap8, Ezh2, Cdk6, Mrpl3, Psma5, Dnaja1, Cks2, Vpreb1a, Hprt1, Psma2, Rbmxl1, Rpl15,
Syvn1, Snx2, Ndufs6, Lsm3, Cox7a2, Srsf1, Gcsh, Arpc5l, Cpsf6, Rps27a, Atp5f1b, Snrpe, Crlf2, Ifitm1, Atp1b3, Ccnb2, Sh3bgrl, Qser1, Gbp7, Rfc4, Tuba4a, Rrm2, Cdca8, Xtbd1, Serp1,
Psmd14, Ypel2, Uqcrc2, Chordc1, Chchd10, Nmi, Arhgdib, Spib, Dhx40, Hnrnpd, Mdh2, Ada, Tmem131, Mbnl3, Nudt4, Cap1, Plbd1, Kif20a, Pnp, Tuba1c, Uhrf1, Id3, Cacybp, Rnf187, Rnf145,
Trib2, Lrwd1, Mzb1, Fam117a, Rbbp7, Nucleolin, Egln2, Luc7l3, Mir17hg, Pabpc1, Cct4, Calm2, Qrsl1, Ucp2, Cyc1, Btla, Socs2, NR1I4, Irag2, Myl4, Psmb4, Blnk, Pag1, Kpna2, Hsp90aa1,
Pcbp1, Ifrd1, Cdca5, Ets1, Cct2, Cdc20, Atf1, Casp2, Rrs1, Fbxo5, Rnps1, Tyms, Eif2s1, Ppp1ca, Lgals9, Rgcc, Psmd12, Hck, Cct6a, Rpl34, Rras2, Endod1, Gmfg, E2f2, Cct5,
Rps12, Impdh2, Rag1, Dyrk2, Uqcrfs1, Akap12, Anp32b, Cd24a, Cdca4, Nop56, Pgrmc1, Ifi27, Timm23, Trim59, Rpl7, Cdk1, Mier3, Nsun2, Tmem64, Snrpa1, Ngly1, Noc4l, Pir, Psmc3, Npm1,
Ddx39a, Stat4, Shcbp1, Ran, Cd52, Nedd9, Farsb, Tcf12, Gas2l3, Hnrnpm, Crip1, Gga2, Smc4, Rps8, Ap1ar, Thy1, Mad2l1, Ndufv2, Cd81, Psma6, Cd93, C1qbp, Dazap1, Cdca7, Psmb6,
Mtf2, Hmgb2, Gimap4, Fam53b, Anp32e, Rad21, Lig4, Snu13, Emg1, Prps2, Ptma, Cpt1a, Prkcb, Emp1, Ppid, Cnot2, Anks1, Lxn, Ccna2, Ddx1, Tex30, Ctps1, Pbrm1, Dusp6, Pcna,
Sumo2, Cd79b, Chchd1, Xbp1, Pttg1, Lyl1, Sytl2, MARC2, Psma3, Selenop, Nup37, Fnbp1l, Magoh, Grk6, Pbk, Igll1, Srm, Tdp2, Mat2a, Srsf3, Paip2, Pou2af1, Rpl14, Hnrnpa0, Tm6sf1,
Plcg2, Tbc1d10c, Myc, Fkbp3, Slc66a3, Arpp21, Sumo1, Eif4h, Adgrg1, Mrpl18, Hspd1, Ccne2, Gpat3, Chsy1, Tardbp, Gpbp1, Gnl3, Sgk1

Down-regulated or lower (261):
Ctsh, Snx5, Atp6v0c, Cyth4, Mctp2, Ctsb, Cyba, Rnase6, Fmnl2, Gzma, Dctn6, Evi5, Scpep1, Tsc22d1, S100a8, Rhoq, Abhd17b, Ptger4, Phkb, Gsn, Ppib, Nrp1, Tspo, Skap2, Atp1b1,
Rplp1, Lsp1, Pam16, Rgs2, S100a9, Ifi211, Il7r, P4hb, Cst3, Ccr9, Hexb, Selplg, Lamp1, Atp8b4, Rab33b, Gns, Dipk1a, Fth1, Pip4k2a, Cybb, S100a10, Hpse, Fcer1g, Atp6v0e, Tfrc,
Bloc1s2, Mbnl1, Emb, Mtpn, Malat1, Rpl10, Gltp, Tmem229b, Emc3, Dennd5a, Emp3, Slc44a2, Magt1, Havcr1, Psap, Pxylp1, Bst2, Kctd12, Ctsa, Xist, Tmbim6, Padi2, Rps29, Sptssa, Ptprc,
Flt3, Lair1, Ivns1abp, Rbm7, Tuba1a, Nup210, Elovl5, Dnajb9, Rapgef2, Idi1, Dazap2, Tcf4, Vegfc, Cytip, Pik3ap1, Tpd52, Cd68, Rell1, Chmp4b, Lactb, Mgat1, Tpm4, Npc1, Macroh2a1, Nptn,
Prxl2c, Cd164, Slco4a1, Clec10a, Carmil1, Gpx1, Ly86, Kmo, Akr1a1, Nfkb1, Cyb561a3, Ifi30, Ppm1h, Atp6v1d, Tex2, Shisa5, Actg1, Asah1, Rps6ka1, Klk1, Sdc1, Ahsp, Gng10, Cadm1, Tapt1,
Unc93b1, Mgst2, Ctnna1, Mpeg1, Sorl1, Gbp6, Tmed9, Slc4a1, Atp6ap2, Tagln2, Itgb7, Fcrla, Plek, Fyb1, Cnp, Arhgef6, Kctd14, Cd48, Cd7, Ctsl, GVINP1, Camk1d, Lgals3, Atp6v1g1, Grn,
Arhgap17, Stk17b, Hvcn1, Eef1a1, Nsmaf, Stk4, Trim25, Ncf1, Itgb2, Srgn, Parp8, Chst15, Vbp1, Cd53, Ppm1m, Ifi209, P2ry14, Hmgn3, Eid1, Ctss, Stx7, Sh2d5, Itpr1, Ttc13, S100a11,
Ctse, St8sia4, Aff3, Cox6a2, Fyn, Snx18, Septin9, Hmgcs1, Snhg8, Blk, Tmsb4x, Eeig2, Runx2, Kbtbd11, Hsp90b1, Ppfia4, Scp2, Ctsz, Hspa5, Ftx, Alox5ap, Smim14, Upb1, Spin1, Btg1,
Itm2b, Adcy7, Rexo2, Klf4, S100a6, Tubb2b, Notch2, Klrd1, Pld4, Mpo, Hexa, Ubc, Lyn, Selenow, Laptm5, Nucb2, Chdh, Lgals1, Myl6, Lamp2, Bcl2, Klf2, Rap1a, Smim5, Coro7,
Syngr2, Slc35d3, Hmgn1, Slpi, Gria3, Bfsp2, Irf2bp2, Npc2, Slc38a1, Cnn2, Itm2c, Dap, Rabgap1l, CSF2RBP1, Iqgap2, Bach2, Plac8, Irf8, Slc41a2, Selenos, Clk1, Fos, Ifnar2, Sell, Ly6e,
Cd44, Cxcr3, Nnt, Manf, Tyrobp, Slc25a53, Oaz1, Spcs3, Prr13, Frmd4a, Gpr25
